Organism: Homo sapiens
Source: Harmonizome dataset LINCS L1000 CMAP Signatures of Differentially Expressed Genes for Small Molecules
Set type: small molecule perturbation
Association: gene-small molecule associations by differential expression of gene following small molecule perturbation
Measurement: gene expression by L1000 assay

Increased expression (168):
1060P11.3, AARS1, ADM, ALDOA, ALDOC, ANKRD10, AQP8, ARHGEF2, ARHGEF6, ASNS, ATF3, ATF4, ATP1B1, BACE2, BAMBI, BGN, BHLHE40, BHLHE41, BNIP3, BTG1, CA4, CADM1, CARS1, CCND1, CCP110,
CD177, CD24, CD300A, CD55, CDK19, CDKN1A, CEACAM7, CES1, CHMP1B, COL11A1, COMP, COXFA4L2, CRISPLD2, CRYAB, CXCL5, CXCL8, DDIT3, DDIT4, DENND5A, DNAJB2, DOK4, DPYSL4, DSC2, DSP, EGFR,
EGLN3, EIF4EBP1, ENO2, EPRS1, FAM162A, FHL1, FOSL2, FOXO4, FRY, FTH1, GAB2, GABARAPL1, GADD45B, GAS7, GBE1, GLUL, GNAQ, GPRC5A, HEPH, HEY1, HK2, HSPA6, HSPB8, ID1, ID3,
ID4, IGHD, IGHM, IGKC, IGKV1-5, IGKV4-1, IGL, IGLJ3, INHBA, IRS2, ITGBL1, JCHAIN, KDM3A, KLF4, KLHL24, KRT14, KRT17, LARP6, LIMCH1, LRP4, LSR, LYZ, MAFF, MALT1, MAP1B,
MAPT, MARCKS, MARCKSL1, MFAP5, MMP1, MMP12, MMP7, MTHFD2, MXI1, MYO15B, NDRG1, NEDD9, NIBAN1, NRN1, NUPR1, OGA, OLFML2A, OXSR1, P4HA1, PALLD, PFKFB3, PFKP, PGAM1, PGK1, PHGDH,
PLCE1, PLOD2, POSTN, PPFIA4, PPP1R3C, PTPRR, RAB20, RAB32, RAP1GAP2, RARRES2, RETREG1, RGS1, RIOK3, RNMT, RPL38, RUNX3, SAT1, SCARB1, SCD, SCGB2A2, SERTAD2, SLC31A2, SLC7A11, SOX4, SPAG4,
SST, STC2, TBX3, TCF7L2, TFF3, TIMP3, TLE1, TMEM100, TMEM47, TMPRSS3, TNIP1, TSC22D1, TUBB2B, TXNRD1, VAT1, VEGFA, WSB1, ZMYM2

Decreased expression (134):
CTPS1, TMEM147, GART, TRIP13, SMARCD2, EIF5A, TCN1, TK1, BIRC5, STOML2, ZMPSTE24, PRMT1, TNFSF10, KAZN, TOP2A, FABP5, TACC3, RER1, ABCE1, AQP3, NIPSNAP1, MAOA, ABCC4, POLD2, UBE2C,
TMX1, PPA2, TDO2, IDH2, SMC4, MRPL3, C1QBP, NOLC1, HOMER2, MRTO4, DLGAP5, DPAGT1, TUSC3, FAM3C, TMPO, SRM, KIF4A, UBE2S, DCXR, TNC, MRPS12, MELK, GRWD1, ZWINT, CTSO,
IFI16, MYC, SIGMAR1, NCAPH, PSME1, UQCR10, HSD17B10, PCNA, NME4, POLR2L, ATP5ME, NDUFB6, PTTG1, BLTP2, COA3, FKBP5, HPGD, CDC25A, CD47, ESRP2, NUTF2, ICMT, KCTD12, BDH1, PCCB,
NR2F2, NIT2, TPX2, PRC1, HMG20B, ARHGDIB, NME1, SERPINB3, FJX1, MCUB, CDK1, CCNB2, AMMECR1, CDC20, DPYD, GALNT11, CCNA2, CKS2, TMX4, RUVBL1, KPNA2, G3BP1, CDC25B, GATA3, LSM4,
POLE2, MAD2L1, KIF2C, S100A8, ST6GAL1, CCDC85B, ACP6, HJURP, FASTKD3, RAP1GAP, CDKN3, HOPX, ELOVL6, HSPA8, NOP56, MRPL12, FBP1, LBR, MRPL20, KIF20A, GLDC, UBE2M, CD320, UMPS, PARP1,
CCNF, SYNGR2, APRT, PCLAF, TFPI, CENPA, FASN, RRM2, PLK1

Gene set: BRD-K76907295_VU0418947-2_VCAP_24.0_h_10.0_um
